Gene list: atovaquone-4786
Species: Homo sapiens
Database: Harmonizome dataset CMAP Signatures of Differentially Expressed Genes for Small Molecules
Set type: small molecule perturbation
Association: gene-small molecule associations by differential expression of gene following small molecule perturbation
Measurement: gene expression by microarray

Increased expression (98):
RABGAP1L, CARD14, CYP1A1, PORCN, ZFYVE9, FAM30A, DOP1B, AAGAB, HYMAI, LMX1B, LIMK2, SLC7A8, KLHL22, TTC38, KCNH6, CSF1, ZSCAN32, CD40, NUDC, SLC12A4, ADGB, SEMA6A, EXOC7, CNTFR, HOXC5,
ENPP2, ZNF711, KRT83, KIF25-AS1, PRELP, LGALS9, FAM182B, GSK3A, MAP4K2, ITGB7, SPINK1, DMWD, SLC5A2, SLAMF7, CADM4, NOX5, CEACAM7, CA4, PHLDA1, IGHG1, IL37, VARS1, RTEL1, AFF2, HYAL4,
COL14A1, TBC1D2, DICER1, SGCD, CACNA1H, ZNF506, LOXL3, GABBR2, SPRR2B, NR4A1, APC, NDUFB7, RAD51B, EPHB6, DPYS, UGT2B17, ALS2CL, KLHL29, DMC1, PRKACG, MEGF6, IL5RA, CA5BP1, LINC00574, DHRS12,
H3C2, HECW1, KCNJ1, RARRES2, ZNF3, APOL6, GLP1R, ZZEF1, MXRA5, THBS4, POLDIP3, FOXL1, PHF8, PHTF2, BTRC, COL1A1, CACNG1, CYP2C9, NCKIPSD, F5, AGO4, SPTLC2, SGK2

Decreased expression (99):
- TIGAR (TP53 induced glycolysis regulatory phosphatase)
- STK16 (serine/threonine kinase 16)
- ELOVL4 (ELOVL fatty acid elongase 4)
- LOC202181
- AUH (AU RNA binding methylglutaconyl-CoA hydratase)
- SNIP1 (Smad nuclear interacting protein 1)
- QTRT1 (queuine tRNA-ribosyltransferase catalytic subunit 1)
- SELENOT (selenoprotein T)
- RNF141 (ring finger protein 141)
- C10orf88 (chromosome 10 open reading frame 88)
- GET1 (guided entry of tail-anchored proteins factor 1)
- AMIGO2 (adhesion molecule with Ig like domain 2)
- MANEA (mannosidase endo-alpha)
- GPALPP1 (GPALPP motifs containing 1)
- MTERF1 (mitochondrial transcription termination factor 1)
- CRLF3 (cytokine receptor like factor 3)
- WASF3 (WASP family member 3)
- LGR4 (leucine rich repeat containing G protein-coupled receptor 4)
- AP5M1 (adaptor related protein complex 5 subunit mu 1)
- ZNF7 (zinc finger protein 7)
- NIPSNAP2 (nipsnap homolog 2)
- WASF1 (WASP family member 1)
- SLC6A14 (solute carrier family 6 member 14)
- PPIP5K2 (diphosphoinositol pentakisphosphate kinase 2)
- ARHGAP29 (Rho GTPase activating protein 29)
- CILK1 (ciliogenesis associated kinase 1)
- PDZRN3 (PDZ domain containing ring finger 3)
- ZC3H12A (zinc finger CCCH-type containing 12A)
- HDAC4 (histone deacetylase 4)
- TGDS (TDP-glucose 4,6-dehydratase)
- MOCS2 (molybdenum cofactor synthesis 2)
- CHIC2 (cysteine rich hydrophobic domain 2)
- SCML1 (Scm polycomb group protein like 1)
- ZNF652 (zinc finger protein 652)
- DLEU2 (deleted in lymphocytic leukemia 2)
- YAF2 (YY1 associated factor 2)
- BRIP1 (BRCA1 interacting DNA helicase 1)
- TMEM184C (transmembrane protein 184C)
- ETAA1 (ETAA1 activator of ATR kinase)
- MICU2 (mitochondrial calcium uptake 2)
- F8 (coagulation factor VIII)
- ZNF273 (zinc finger protein 273)
- RNF11 (ring finger protein 11)
- ZNF654 (zinc finger protein 654)
- ERO1A (endoplasmic reticulum oxidoreductase 1 alpha)
- ARHGAP12 (Rho GTPase activating protein 12)
- OAT (ornithine aminotransferase)
- CEP76 (centrosomal protein 76)
- YEATS4 (YEATS domain containing 4)
- CARMIL1 (capping protein regulator and myosin 1 linker 1)
- NCSTN (nicastrin)
- CDC73 (cell division cycle 73)
- GHR (growth hormone receptor)
- SPSB1 (splA/ryanodine receptor domain and SOCS box containing 1)
- FOXA1 (forkhead box A1)
- MYL12A (myosin light chain 12A)
- TCEAL1 (transcription elongation factor A like 1)
- RPE (ribulose-5-phosphate-3-epimerase)
- STARD13 (StAR related lipid transfer domain containing 13)
- FOXJ2 (forkhead box J2)
- NEK4 (NIMA related kinase 4)
- SLBP (stem-loop histone mRNA binding protein)
- ANKRD28 (ankyrin repeat domain 28)
- ANKRD40 (ankyrin repeat domain 40)
- NEK7 (NIMA related kinase 7)
- DONSON (DNA replication fork stabilization factor DONSON)
- STAU2 (staufen double-stranded RNA binding protein 2)
- YRDC (yrdC N6-threonylcarbamoyltransferase domain containing)
- ZNF107 (zinc finger protein 107)
- MYBL1 (MYB proto-oncogene like 1)
- CHORDC1 (cysteine and histidine rich domain containing 1)
- PEX2 (peroxisomal biogenesis factor 2)
- LIN7C (lin-7 cell polarity scaffold C)
- ABHD3 (abhydrolase domain containing 3, phospholipase)
- CHCHD3 (coiled-coil-helix-coiled-coil-helix domain containing 3)
- CEMIP2 (cell migration inducing hyaluronidase 2)
- NUDT13 (nudix hydrolase 13)
- PLGRKT (plasminogen receptor with a C-terminal lysine)
- JMJD1C (jumonji domain containing 1C)
- STXBP3 (syntaxin binding protein 3)
- NCK2 (NCK adaptor protein 2)
- PGCKA1 (PDCD10 and GCKIII kinases associated 1)
- TMC7 (transmembrane channel like 7)
- MORC3 (MORC family CW-type zinc finger 3)
- ISOC1 (isochorismatase domain containing 1)
- ATAD2B (ATPase family AAA domain containing 2B)
- COX7A2L (cytochrome c oxidase subunit 7A2 like)
- TFG (trafficking from ER to golgi regulator)
- HSPA2 (heat shock protein family A (Hsp70) member 2)
- CMAS (cytidine monophosphate N-acetylneuraminic acid synthetase)
- PTPN13 (protein tyrosine phosphatase non-receptor type 13)
- CCDC91 (coiled-coil domain containing 91)
- MPC1 (mitochondrial pyruvate carrier 1)
- HNRNPF (heterogeneous nuclear ribonucleoprotein F)
- ZFYVE21 (zinc finger FYVE-type containing 21)
- TMEM260 (transmembrane protein 260)
- PCMTD2 (protein-L-isoaspartate (D-aspartate) O-methyltransferase domain containing 2)
- E2F8 (E2F transcription factor 8)
- CASP8AP2 (caspase 8 associated protein 2)
